Organism: Homo sapiens
Source: Harmonizome dataset LINCS L1000 CMAP Signatures of Differentially Expressed Genes for Small Molecules
Set type: small molecule perturbation
Association: gene-small molecule associations by differential expression of gene following small molecule perturbation
Measurement: gene expression by L1000 assay

Increased expression (70):
- H2BC5 (H2B clustered histone 5)
- COL18A1 (collagen type XVIII alpha 1 chain)
- TOX3 (TOX high mobility group box family member 3)
- A2M (alpha-2-macroglobulin)
- GRB7 (growth factor receptor bound protein 7)
- CAST (calpastatin)
- MTSS1 (MTSS I-BAR domain containing 1)
- 1060P11.3
- FNBP1 (formin binding protein 1)
- RAI14 (retinoic acid induced 14)
- CAV1 (caveolin 1)
- IPO13 (importin 13)
- PLXNB2 (plexin B2)
- NT5E (5'-nucleotidase ecto)
- JAG1 (jagged canonical Notch ligand 1)
- GSDMB (gasdermin B)
- COL11A1 (collagen type XI alpha 1 chain)
- HLA-DQA1 (major histocompatibility complex, class II, DQ alpha 1)
- H2BC21 (H2B clustered histone 21)
- HMGCS1 (3-hydroxy-3-methylglutaryl-CoA synthase 1)
- HMOX1 (heme oxygenase 1)
- PRG2 (proteoglycan 2, pro eosinophil major basic protein)
- CLC (Charcot-Leyden crystal galectin)
- MICAL2 (microtubule associated monooxygenase, calponin and LIM domain containing 2)
- SPARCL1 (SPARC like 1)
- SLCO3A1 (solute carrier organic anion transporter family member 3A1)
- CD40 (CD40 molecule)
- SUSD4 (sushi domain containing 4)
- FOSL1 (FOS like 1, AP-1 transcription factor subunit)
- CDKN1A (cyclin dependent kinase inhibitor 1A)
- PLA2G4A (phospholipase A2 group IVA)
- NVL (nuclear VCP like)
- PTBP2 (polypyrimidine tract binding protein 2)
- H1-2 (H1.2 linker histone, cluster member)
- GATA6 (GATA binding protein 6)
- ZDHHC11 (zDHHC palmitoyltransferase 11)
- ZNF586 (zinc finger protein 586)
- TGFA (transforming growth factor alpha)
- H2BC8 (H2B clustered histone 8)
- ARNT2 (aryl hydrocarbon receptor nuclear translocator 2)
- VAMP1 (vesicle associated membrane protein 1)
- CAV2 (caveolin 2)
- BIK (BCL2 interacting killer)
- ADM (adrenomedullin)
- EPAS1 (endothelial PAS domain protein 1)
- ARG2 (arginase 2)
- XCL1 (X-C motif chemokine ligand 1)
- TRIM2 (tripartite motif containing 2)
- SERINC5 (serine incorporator 5)
- ITGA5 (integrin subunit alpha 5)
- GABBR2 (gamma-aminobutyric acid type B receptor subunit 2)
- MMP9 (matrix metallopeptidase 9)
- VEGFA (vascular endothelial growth factor A)
- CD44 (CD44 molecule (IN blood group))
- H2AC6 (H2A clustered histone 6)
- TNFRSF21 (TNF receptor superfamily member 21)
- AMIGO2 (adhesion molecule with Ig like domain 2)
- CD9 (CD9 molecule)
- TRHDE (thyrotropin releasing hormone degrading enzyme)
- COL9A2 (collagen type IX alpha 2 chain)
- SRGN (serglycin)
- S100A8 (S100 calcium binding protein A8)
- GADD45A (growth arrest and DNA damage inducible alpha)
- MMP12 (matrix metallopeptidase 12)
- PHLDA1 (pleckstrin homology like domain family A member 1)
- SLC7A11 (solute carrier family 7 member 11)
- SPON1 (spondin 1)
- RGCC (regulator of cell cycle)
- S100A9 (S100 calcium binding protein A9)
- TPM2 (tropomyosin 2)

Decreased expression (73):
ACAT1, ADH5, AGR2, AKR1C3, AKR7A2, ALDH6A1, ANK3, ASAH1, BACE2, BNIP3, CCNA2, CCNF, CDC25A, CDCA4, CDK1, CDKN1C, CHEK2, CHPT1, CRTAP, CSE1L, CST3, CXCL12, CYP1B1, DTL, FEN1,
FMO2, FOLR1, GATA3, GPC3, GPX3, H2AX, HADH, HLTF, HOXC6, KIF2C, LACTB2, LANCL1, LDHB, MELK, MGLL, MSRB2, MUC1, MUC5AC, MYH10, NOTCH2, PCLAF, PIK3R1, PLTP, PPIF, PTGES,
RHOBTB3, RNASE4, SELENOP, SLC29A1, SLC37A4, SRSF1, STAT1, TIMP4, TOMM70, TOP2A, TRAPPC4, TSPAN3, TUBB, TXNDC9, UBE2A, UBE2C, UBL3, UCP2, UGCG, UGT2B28, XBP1, YWHAB, ZWINT

Gene list: BRD-A72703248_-666_MCF7_24.0_h_10.0_um
